Compound: 4,5-dianilinophthalimide
Species: Homo sapiens
Database: DSigDB
Evidence: expression signature from Connectivity Map microarrays

Down in MCF7 cells (3):
- PCBP2 (poly(rC) binding protein 2)
- SETD6 (SET domain containing 6, protein lysine methyltransferase)
- SRPK2 (SRSF protein kinase 2)

Up in MCF7 cells (2):
- ZNF652 (zinc finger protein 652)
- IFI6 (interferon alpha inducible protein 6)

Down in PC3 cells (10):
CAPZA1 CHORDC1 DHX40 EIF1AX FERRY3 HMGN4 PSMA4 SRP72 TMEM45A USP4

Up in PC3 cells (3):
FOXE1, KRT8P11, PDYN
